Organism: Homo sapiens
Source: CM4AI KOLF21J CRISPRi Gene Perturbation Atlas, Harmonizome

Up-regulated genes (212):
ACVR1C, ADRB3, AK5, AKAIN1, AKNAD1, ALDH1B1, ANKRD2, APLNR, ARHGAP39, ARHGEF33, ASCL3, ASS1, B4GALNT2, BCAR3, BCL2L15, BFSP2, BMAL2, BTBD16, BTBD18, C10orf120, C1orf105, C4orf17, CA5A, CACNB2, CALM1,
CAMK2A, CASQ1, CCDC83, CCN5, CCNDBP1, CD80, CDCP2, CDH26, CDHR5, CLEC20A, CNOT6L, CPLX1, DNAH12, DNAH2, DUSP9, EFR3A, ELAVL4, ELOVL1, ETV3L, F13B, FAM107A, FAM193A, FAM240C, FGF19, FGF23,
FMO3, FRMPD1, FSHR, GCKR, GET4, GFY, GHRL, GIPC3, GJA9, GMNC, GNAT2, GOLGA6L7, GOLGA8T, GOT1L1, GPR151, GPR85, GPX5, GSC2, GSK3A, GSTT4, H1-6, HES7, HHATL, HIGD1C, HLA-DMB,
HLA-DPA1, HMGB4, HNF1B, IER3IP1, IL2RB, ING5, INSRR, IRX4, ITPRID1, KCNK9, KDM7A, KLLN, KLRK1, LAPTM5, LHX2, LIM2, LMNTD1, LPAR5, LPO, LRFN1, LRRC10B, LY6G6C, MAB21L1, MBLAC1, MCTS2,
MED12, MEGF6, MGAT4D, MMP10, MMP12, MMP2, MS4A14, MS4A3, MS4A4E, MS4A6E, MSC, MT1A, MT3, MTMR6, MUC20, MYO16, NCF1, NDUFA7, NEGR1, NKX2-4, NLRP5, NPAS4, NR2E3, NSG2, NUDT18,
NUTM2A, OR2A2, OR4D2, OR8G5, OR9Q1, OTP, P2RX1, P2RY13, PARD6A, PAX7, PCDHB12, PCDHGA12, PCDHGB2, PHLDB2, PLA2G10, PLCB2, PMCH, POPDC2, PRMT1, PROC, PRR15L, PRSS22, PTGDR, PTPRH, RARRES2,
RASAL3, RASL11A, RASSF10, RBSN, REN, RETNLB, RFXANK, RGPD4, RNF227, RPL3L, SALL1, SFTPB, SGCG, SH2D6, SHC2, SIGLEC1, SIRPB1, SKOR2, SLC10A6, SLC11A1, SLC17A6, SLC1A1, SLC22A24, SLC25A34, SLC30A4,
SLC33A2, SLC35D3, SLC9A8, SLFN11, SOST, SPACA9, SPINK13, SPINK14, SSTR5, SYTL5, TCN2, TIGD3, TLR8, TMC1, TMEM217, TNS2, TOE1, TOPAZ1, TPPP, TSGA13, TTC9B, TUBA3E, TXLNA, TXNL4A, UBE4A,
UFSP1, VCX3B, VWA3B, WDR3, WFDC11, WNT3A, XAF1, XRRA1, XTBD1, YY1, ZGLP1, ZNF385B

Silenced gene: ZCCHC24
